Organism: Homo sapiens
Source: Harmonizome dataset LINCS L1000 CMAP Signatures of Differentially Expressed Genes for Small Molecules
Set type: small molecule perturbation
Association: gene-small molecule associations by differential expression of gene following small molecule perturbation
Measurement: gene expression by L1000 assay

Increased expression (83):
- NR4A2 (nuclear receptor subfamily 4 group A member 2)
- PRR7 (proline rich 7, synaptic)
- PROS1 (protein S)
- LGMN (legumain)
- CITED2 (Cbp/p300 interacting transactivator with ED-rich tail 2)
- MAGEA3 (MAGE family member A3)
- G0S2 (G0/G1 switch 2)
- COL5A2 (collagen type V alpha 2 chain)
- WIF1 (Wnt inhibitory factor 1)
- PTGER4 (prostaglandin E receptor 4)
- EGR1 (early growth response 1)
- PPBP (pro-platelet basic protein)
- NPL (N-acetylneuraminate pyruvate lyase)
- ATP6V0B (ATPase H+ transporting V0 subunit b)
- MIR22HG (MIR22 host gene)
- NEBL (nebulette)
- LMO4 (LIM domain only 4)
- GADD45A (growth arrest and DNA damage inducible alpha)
- RGCC (regulator of cell cycle)
- TRAC (T cell receptor alpha constant)
- F11R (F11 receptor)
- CD36 (CD36 molecule (CD36 blood group))
- 1060P11.3
- SOX4 (SRY-box transcription factor 4)
- PLS3 (plastin 3)
- CA11 (carbonic anhydrase 11 (inactive))
- ST3GAL5 (ST3 beta-galactoside alpha-2,3-sialyltransferase 5)
- LTBP1 (latent transforming growth factor beta binding protein 1)
- FABP4 (fatty acid binding protein 4)
- CFD (complement factor D)
- IFRD1 (interferon related developmental regulator 1)
- KRT5 (keratin 5)
- CD9 (CD9 molecule)
- CPE (carboxypeptidase E)
- ALDH1A3 (aldehyde dehydrogenase 1 family member A3)
- TMEM45A (transmembrane protein 45A)
- TFPI (tissue factor pathway inhibitor)
- AREG (amphiregulin)
- PLAUR (plasminogen activator, urokinase receptor)
- INHBA (inhibin subunit beta A)
- SDC2 (syndecan 2)
- EEF1A2 (eukaryotic translation elongation factor 1 alpha 2)
- GPNMB (glycoprotein nmb)
- MAGEA6 (MAGE family member A6)
- S100A4 (S100 calcium binding protein A4)
- SPP1 (secreted phosphoprotein 1)
- KLF10 (KLF transcription factor 10)
- RCAN1 (regulator of calcineurin 1)
- CTSL (cathepsin L)
- TUBA1A (tubulin alpha 1a)
- CXCL8 (C-X-C motif chemokine ligand 8)
- IGFBP5 (insulin like growth factor binding protein 5)
- PTHLH (parathyroid hormone like hormone)
- GADD45B (growth arrest and DNA damage inducible beta)
- ENC1 (ectodermal-neural cortex 1)
- H1-2 (H1.2 linker histone, cluster member)
- IL7R (interleukin 7 receptor)
- TFPI2 (tissue factor pathway inhibitor 2)
- ANXA1 (annexin A1)
- MMP12 (matrix metallopeptidase 12)
- JAG1 (jagged canonical Notch ligand 1)
- JUN (Jun proto-oncogene, AP-1 transcription factor subunit)
- NRGN (neurogranin)
- ATF3 (activating transcription factor 3)
- CDKN1A (cyclin dependent kinase inhibitor 1A)
- GABARAPL1 (GABA type A receptor associated protein like 1)
- MME (membrane metalloendopeptidase)
- H2BC21 (H2B clustered histone 21)
- EMP1 (epithelial membrane protein 1)
- NPIPB3 (nuclear pore complex interacting protein family member B3)
- NTS (neurotensin)
- SELENBP1 (selenium binding protein 1)
- SERPINI1 (serpin family I member 1)
- DUSP6 (dual specificity phosphatase 6)
- XIST (X inactive specific transcript)
- TXNIP (thioredoxin interacting protein)
- SCPEP1 (serine carboxypeptidase 1)
- SFN (stratifin)
- IER3 (immediate early response 3)
- CPM (carboxypeptidase M)
- ZFAND5 (zinc finger AN1-type containing 5)
- NELL2 (neural EGFL like 2)
- RNF11 (ring finger protein 11)

Decreased expression (54):
PROM1 TIMM9 AMDHD2 RMI1 PSMG1 MCAM CEBPA SUV39H1 HNMT XBP1 MRPL12 TBL2 ERBB2 TMEM97 LOC100505650 MSLN MGAT2 POU2AF1 ASCC3 MCM3 DCPH1 OAS1 MARCKS IFI44L ERBB3
PLAC8 SOX11 CCNA2 SLC2A10 SKP2 OXTR PPFIBP2 RRAS2 TOP2A TSPYL5 QPRT SWAP70 GOLGA8A HMGCS1 UGT2B28 POLE2 PIP4K2B ABCC6 IGLV2-23 GALE LSM6 TBP NUP43 IL17RB JCHAIN
BEX1 ST6GAL1 IGLJ3 CDC6

Set: BRD-K92571446_WZ-3105_HEPG2_24_h_1.11_um
